# Mitoxantrone (dihydrochloride)_C32

Organism: Homo sapiens
Source: Harmonizome dataset Tahoe Therapeutics Tahoe 100M Perturbation Atlas
Set type: drug perturbation
Association: gene-drug perturbation associations by differential expression of gene following drug perturbation
Measurement: gene expression by RNA-seq

Mitoxantrone (dihydrochloride) perturbation in C32 cell line (Tahoe Therapeutics)

Increased expression (100):
FMN1, EXOC4, GBE1, HIVEP3, DST, IMMP2L, MDGA2, GPC6, EFCAB13, INTS6, ZSWIM6, TLE4, PDLIM5, SETBP1, CEMIP2, TMTC2, ITPR2, PAX3, UTRN, FRMD4A, MACROD2, NPAS2, SMYD3, SLC5A3, ANK2,
MACF1, PDE4D, PRELID2, VCL, SAMD4A, LRMDA, VPS13B, TAS2R14, SLC9A1, NBEA, ABTB2, MAML2, MBD5, ERRFI1, IFRD1, PTPRM, LRRC23, ST6GALNAC3, NAV1, ATXN1, GLS2, IPO9, PIK3R3, HMGA2, BRIP1,
ZC3HAV1, ZBTB20, SIPA1L1, AOPEP, EFNA5, SYNE2, SHISA5, CYTH3, EZH2, CTTNBP2, RAD51B, LINGO2, LRBA, TBC1D5, LYST, SPTBN1, NCOA2, LPP, ROBO1, MYO1E, ARL15, NABP1, SPIDR, WWTR1, ITGB3BP,
RALGAPA2, PCDH7, PARD3B, AEBP2, KHDRBS3, NASP, SDCCAG8, ADORA1, STAT1, BZW2, CA8, STAU2, CCDC138, RASSF8, SOX5, CAMK2D, CFAP44, AGAP1, PRKD1, RFX7, MSI2, ANKIB1, AGMO, PPFIA4, HMCN1

Decreased expression (100):
GAPDH, VIM, SERPINE2, FN1, VGF, ENO1, TMSB10, S100A6, NUCKS1, MT2A, HLA-B, NAMPT, HSP90AB1, NDRG1, TAGLN2, ERO1A, PKM, IFI16, DCT, UBC, LOC112694756, MDM2, POTEF, CALU, PGK1,
ACTG1, HSP90B1, PABPC1, SFTPA2, RBPJ, PTMA, LDHA, PDIA3, IGFBP5, LMNA, B2M, CD109, PRKRIP1, EGLN1, TPI1, CD74, PTPN12, P4HB, HIF1A, S100A9, ARPC2, GDF15, CHSY1, ZMYND8, PDIA4,
SCD, HILPDA, KMT2E, CALR, WDR45B, RPLP1, GNAS, WSB1, SPARC, MT1X, CALD1, TAX1BP1, ICAM1, LGALS3, RPS19, CD63, IFI6, FTL, SERPINA3, IFITM3, CD59, PTTG1IP, MTDH, CTSD, LOC102724023,
AKAP12, VDAC1, TAC4, NPC1, RNF24, GOLGA4, ZNF292, HLA-A, YWHAG, ARL6IP1, IER3, RTN4, FAM162A, LGALS1, RPS12, MTPN, IGFBP3, CNOT2, KMT2C, SLC25A36, CENPF, ARPC1B, CSNK1E, RPS8, EEF2
